Gene list: Vorinostat-Resistant Hct116 Vorinostat-Resistance Candidate GSE56788 11
Species: Homo sapiens
Database: Enrichr library RNAseq Automatic GEO Signatures Human
Study: GSE56788
Set type: genes differentially expressed between conditions of a GEO RNA-seq study

Up-regulated or higher (250):
AAR2, ACAA1, ACSL5, ANKRD52, AP1M1, AP3S1, ARID3A, ARID5B, ARLN, ARRB2, ATG12, ATG9A, ATP6V0D1, ATP6V1D, ATXN7L3B, AXIN2, BAK1, BCAT2, BCL2L12, BLM, BLMH, BLZF1, BRD3OS, BRK1, BRWD1,
C12orf60, C2orf69, C6orf120, CAB39L, CAVIN1, CCDC167, CDK7, CENPBD2P, CENPM, CFAP184, CFL2, CLCN7, CSTF2T, CTSA, CYB561A3, CYB561D1, DAD1, DBF4B, DCAKD, DCLK1, DCPS, DDIAS, DDX60L, DENND4A, DENND5A,
DESI1, DGCR8, DHRS2, DNAJC30, DNTTIP1, DOT1L, DPCD, DRC9, DUS2, DUSP2, EGR1, EID1, EID2, ELOF1, ENC1, EPB41L4B, FAHD1, FAM53C, FEM1A, FNIP2, FYCO1, GABARAPL2, GATAD2B, GIPC1, GOLGA2P7,
GPAT2, GUSB, H1-10, HAS3, HAT1, HECTD3, HEXB, HIF1AN, HIRA, HMOX2, HSD17B10, HSPBP1, HYAL3, IDI1, IMP3, IMPDH1, INTS5, IPPK, ISG20L2, JAZF1, JOSD1, JUN, KCNH3, KDM1B, KIF3B,
KLC2, KLHDC3, KMT5B, KRTAP2-3, KRTAP3-1, LMBR1L, LRP3, MAN1A1, MAP1A, MAP1LC3B, MAP3K13, MAPRE2, MARCKSL1, MARS2, MEX3D, MICB, MIER2, MINK1, MLXIP, MOSPD1, MPI, MRPL50, MYO1C, NAA60, NAPA,
NCDN, NDUFB3, NECAP1, NELFCD, NEU1, NFATC2IP, NFYB, NFYC, NKD1, NRBP1, NSF, NSMF, NUDT2, OPA3, OXLD1, OXSR1, PACS2, PAFAH2, PALLD, PAM, PCCB, PEX19, PFAS, PGAP2, PHLPP2,
PLAGL2, PLEKHM1, POLD2, POLL, POLR2K, PPP1R11, PPP1R37, PPT2, PREPL, PURB, PUS3, PYGO2, RAB11FIP5, RAB36, RANBP6, RBSN, REXO1, RIC1, RMDN3, RNF141, RNF26, RP11-146B14.1, RTL8A, RTL8C, SAMHD1,
SAR1B, SDHAF3, SEPHS2, SERTAD1, SF3B5, SF3B6, SFN, SFXN3, SGPL1, SH2D5, SH3BP5L, SH3GL1, SH3RF2, SIK1, SLC10A3, SLC25A44, SLC2A3, SLC35A4, SLC43A2, SLC66A2, SMARCD1, SNAP23, SNX8, SORBS1, SP4,
SPA17, SPATA2, SPNS1, SPRYD3, SPRYD4, SRP54, SRRD, ST6GALNAC6, STAT3, STK40, SYBU, SYNJ1, SYTL2, TBC1D13, TBCCD1, TEPSIN, TGFBR2, TIGAR, TJAP1, TLCD1, TLN1, TMEM138, TMEM167A, TMEM245, TMEM50A,
TNFAIP1, TPMT, TPP1, TPRG1L, TRIAP1, TSPYL1, TUBA4A, TUBB2A, TUSC2, TUT1, TXLNA, UBE2D3, UQCC3, VGF, VKORC1, VMA21, WIPI2, WRAP53, WSB1, XPO4, YOD1, ZNF106, ZNF503, ZNF655, ZNFX1

Down-regulated or lower (250):
ABCC2, ABRACL, ACAD11, ACSL3, ADI1, ADK, AIF1L, ALDH1A3, ALDH7A1, ANO1, ANTXR1, ANXA2, AP1M2, ARF6, ARHGAP27, ARHGEF19, ARL2, ARL5B, ASF1A, ATP6V1H, ATP8B1, ATRX, ATXN10, BLVRA, BRIP1,
BTBD7, C6orf62, CALD1, CALU, CAPN2, CARM1, CBX5, CCDC117, CCNB1, CCNB2, CD24, CD44, CDC27, CDC42, CDK2, CEP41, CFL1, CHM, CHSY1, CKS1B, CLIP1, CMTM4, CNN3, CNPY3, COX4I1,
CRABP2, CSRP1, CUEDC1, CYP24A1, CYP4F11, DCAF4, DCBLD2, DDAH1, DDIT4, DDX17, DIXDC1, DLG3, DMAC2, DNAJC16, DNAJC8, DPP3, EEF1A2, EHF, EIF2S3, ELF3, ELFN2, ELK3, ELP6, EMP1, EPS8L2,
ERMP1, ERRFI1, ETNK2, EZR, FADS1, FAM89A, FANCG, FGF19, FGFBP1, FNDC3A, FSTL1, FXYD5, GBE1, GFPT1, GJB5, GLUL, GOLM2, GRHL2, GSK3B, GTF2IRD1, GTF3C5, GTSE1, HABP4, HES1, HINT2,
HKDC1, HMGB2, HMGCS1, HMGN2, HNRNPUL1, HOXB9, HP1BP3, HR, HSD17B12, HYLS1, IBTK, ICAM1, IGSF9, INPP4B, IVD, KANK2, KCNN4, KRT18, KRT8, LCN2, LGALS3BP, LIN7C, LONRF1, LTBP1, LTBR,
MAL2, MAP3K2, MAP4K4, MBP, MDK, ME1, METTL9, MTARC1, MTHFD1, MTHFD2, MXRA7, MYO5C, MZT1, NAPRT, NBDY, NEK9, NFYA, NPC2, NR2C2, NT5DC2, NT5E, NUCB2, NUCKS1, NUDT15, NUDT3,
NUP210, OSBPL9, OSMR, PCLAF, PCSK9, PDIA4, PHF19, PHLDB2, PITPNB, PLAU, PLOD2, PLS3, PMP22, PNP, PNPO, PNRC2, PPARA, PSAT1, PTPN13, PTTG1IP, PXYLP1, RAB14, RAC3, RAF1, RASA1,
RBFOX2, RBM47, RCN1, REEP1, REEP3, RGS3, RIMKLA, RLIM, RP11-977G19.10, RRM2, RUMY4, S100A14, S100A4, SCD, SCNN1A, SEL1L, SEPHS1, SH3PXD2A, SHISA5, SHROOM3, SKA2, SLC30A7, SLC35A5, SLC44A2, SLC7A11,
SMARCA5, SNX5, SNX7, SNX9, SORT1, SOX9, SPAST, SPCS3, ST13, STK3, SUSD2, SYT1, TACSTD2, TAF1, TBL1X, TEAD2, THSD4, TIAM1, TIMP2, TINAGL1, TM4SF18, TMEM135, TMPO, TNS4, TRIB2,
TRIM69, TRIOBP, TRMT1L, TRUB1, TSPAN15, TSPAN6, TSPYL2, TUBB3, UBASH3B, UBE2J1, UQCRB, USP13, USP39, UTRN, VANGL1, VEZF1, VTI1B, WDR6, ZBTB41, ZNF165, ZNF33B, ZNF561, ZNF704, ZNF714, ZNF777
